Gene list: Pyridoxine (hydrochloride)_HOP62
Species: Homo sapiens
Database: Harmonizome dataset Tahoe Therapeutics Tahoe 100M Perturbation Atlas
Description: Pyridoxine (hydrochloride) perturbation in HOP62 cell line (Tahoe Therapeutics)
Set type: drug perturbation
Association: gene-drug perturbation associations by differential expression of gene following drug perturbation
Measurement: gene expression by RNA-seq

Increased expression (100):
CD44, SERPINE1, DCBLD2, VCL, IGFBP3, DST, UACA, KPNA4, HSP90AA1, NALF1, FLNA, MAP1B, BICD1, PLEC, MYH9, COL6A3, MSN, PITPNC1, MPRIP, CLIC4, CALM1, TOP2A, GFPT2, SPRED2, RRM2,
PPFIBP1, ZBTB38, EIF5, HIVEP3, NAV1, ACTN1, JAG1, RAD51B, SYNE2, SMC1A, ATP2B4, IMMP2L, FOSB, CAPRIN2, WWOX, MKI67, VASP, WWTR1, GLIS3, PLOD2, ATP2B1, SH3KBP1, SRRM2, EGFR, CALM2,
TPM3, CD82, SLC16A3, VMP1, RCOR1, SVIL, ITGA2, HUWE1, SLC20A1, FHIT, LAMC1, HSPA8, MTAP, LRFN5, EHBP1, RALY, PLEKHG4B, FAF1, KLF12, NRP1, DIAPH3, ACTG1, PRKDC, ZSWIM6, SPIDR,
ADAM19, CHD4, RFX8, ENPP1, NRIP1, PHC2, NFKB1, PTPN12, EPS8, TPI1, SPTBN1, SPTAN1, DSPP, LMNA, FERMT2, EXOC4, STAT1, SETBP1, VPS13B, MBNL1, PALM2AKAP2, SUMF1, PDE4D, EGR1, TGFB1

Decreased expression (100):
- GAPDH (glyceraldehyde-3-phosphate dehydrogenase)
- VIM (vimentin)
- HSP90B1 (heat shock protein 90 beta family member 1)
- ERRFI1 (ERBB receptor feedback inhibitor 1)
- SIPA1L3 (signal induced proliferation associated 1 like 3)
- TRIO (trio Rho guanine nucleotide exchange factor)
- HSPA5 (heat shock protein family A (Hsp70) member 5)
- NDRG1 (N-myc downstream regulated 1)
- MT2A (metallothionein 2A)
- FN1 (fibronectin 1)
- CDH13 (cadherin 13)
- GBE1 (1,4-alpha-glucan branching enzyme 1)
- KCNMA1 (potassium calcium-activated channel subfamily M alpha 1)
- FNDC3B (fibronectin type III domain containing 3B)
- CXCL8 (C-X-C motif chemokine ligand 8)
- FAM13A (family with sequence similarity 13 member A)
- BCAT1 (branched chain amino acid transaminase 1)
- PDE10A (phosphodiesterase 10A)
- STC1 (stanniocalcin 1)
- JARID2 (jumonji and AT-rich interaction domain containing 2)
- P4HA1 (prolyl 4-hydroxylase subunit alpha 1)
- LDHA (lactate dehydrogenase A)
- DTNA (dystrobrevin alpha)
- TMSB10 (thymosin beta 10)
- ELL2 (elongation factor for RNA polymerase II 2)
- ASPH (aspartate beta-hydroxylase)
- COL5A1 (collagen type V alpha 1 chain)
- RPLP1 (ribosomal protein lateral stalk subunit P1)
- CANX (calnexin)
- GRB10 (growth factor receptor bound protein 10)
- PGK1 (phosphoglycerate kinase 1)
- NGLY1 (N-glycanase 1)
- P4HB (prolyl 4-hydroxylase subunit beta)
- APBB2 (amyloid beta precursor protein binding family B member 2)
- NAV2 (neuron navigator 2)
- INHBA (inhibin subunit beta A)
- ERO1A (endoplasmic reticulum oxidoreductase 1 alpha)
- PTMA (prothymosin alpha)
- AGAP1 (ArfGAP with GTPase domain, ankyrin repeat and PH domain 1)
- BACE2 (beta-secretase 2)
- RPL35A (ribosomal protein L35a)
- RUNX1 (RUNX family transcription factor 1)
- TPT1 (tumor protein, translationally-controlled 1)
- LAMB3 (laminin subunit beta 3)
- RBPJ (recombination signal binding protein for immunoglobulin kappa J region)
- SLC2A3 (solute carrier family 2 member 3)
- PABPC1 (poly(A) binding protein cytoplasmic 1)
- TMEM165 (transmembrane protein 165)
- RAB1A (RAB1A, member RAS oncogene family)
- P4HA2 (prolyl 4-hydroxylase subunit alpha 2)
- SEC31A (SEC31 homolog A, COPII component)
- RNMT (RNA guanine-7 methyltransferase)
- OGA (O-GlcNAcase)
- GOLGA4 (golgin A4)
- LOC112694756 (uncharaterized LOC112694756)
- IL1RAPL1 (interleukin 1 receptor accessory protein like 1)
- LOX (lysyl oxidase)
- SLC25A36 (solute carrier family 25 member 36)
- MAML3 (mastermind like transcriptional coactivator 3)
- HDLBP (high density lipoprotein binding protein)
- MMP12 (matrix metallopeptidase 12)
- TAS2R14 (taste 2 receptor member 14)
- WDR45B (WD repeat domain 45B)
- FNIP1 (folliculin interacting protein 1)
- KDM3A (lysine demethylase 3A)
- ADARB1 (adenosine deaminase RNA specific B1)
- BTG1 (BTG anti-proliferation factor 1)
- SLC5A3 (solute carrier family 5 member 3)
- GNAS (GNAS complex locus)
- EIF1 (eukaryotic translation initiation factor 1)
- RPS24 (ribosomal protein S24)
- PCBP3 (poly(rC) binding protein 3)
- USP34 (ubiquitin specific peptidase 34)
- NAMPT (nicotinamide phosphoribosyltransferase)
- ZNF292 (zinc finger protein 292)
- RPL34 (ribosomal protein L34)
- HELZ (helicase with zinc finger)
- PTK2 (protein tyrosine kinase 2)
- INSIG2 (insulin induced gene 2)
- SLC25A37 (solute carrier family 25 member 37)
- ANXA2 (annexin A2)
- CD109 (CD109 molecule)
- CBFA2T2 (CBFA2/RUNX1 partner transcriptional co-repressor 2)
- CDCP1 (CUB domain containing protein 1)
- RPS8 (ribosomal protein S8)
- RBMS3 (RNA binding motif single stranded interacting protein 3)
- PAG1 (phosphoprotein membrane anchor with glycosphingolipid microdomains 1)
- ANTXR2 (ANTXR cell adhesion molecule 2)
- DDIT4 (DNA damage inducible transcript 4)
- BIRC6 (baculoviral IAP repeat containing 6)
- FTL (ferritin light chain)
- RPS19 (ribosomal protein S19)
- GLG1 (golgi glycoprotein 1)
- SUPT3H (SPT3 homolog, SAGA and STAGA complex component)
- RNF24 (ring finger protein 24)
- RPS27A (ribosomal protein S27a)
- PJA2 (praja ring finger ubiquitin ligase 2)
- SEC24D (SEC24 homolog D, COPII component)
- KDM5B (lysine demethylase 5B)
- CCND1 (cyclin D1)
